Organism: Homo sapiens
Source: Harmonizome dataset LINCS L1000 CMAP CRISPR Knockout Consensus Signatures
Set type: gene perturbation
Association: gene-gene associations by differential expression of gene A following perturbation of gene B
Measurement: gene expression by L1000 assay

Increased expression (250):
NUSAP1 CXCL12 POLE2 PUF60 DLGAP5 CDC20 JCHAIN CRIP1 BPHL IGFBP2 CCNB1 PCNA PRKAR2B EFHD1 CHKB CHST15 ARID4A TPD52 GINS1 MYH10 NLRP2 MCM6 FGFR3 HELLS HMGB3
ADD3 LEFTY1 SLC25A46 PBX1 IGFBP4 SPON1 HNRNPL BIRC5 LIG1 VOPP1 GINS2 FASN SDC1 TUBA1A SIRT3 CCNA2 SEPHS1 TUBB2A DNASE1L3 SCNN1A VCAM1 CXCL14 PLK1 PRG2 DHFR
UGT2B17 DCXR KIF11 SPARC PADI2 UNG GLO1 MYB COG2 FCGBP ID4 IFITM1 OLFM4 CLDN3 ENO2 GJA1 CHEK1 HNRNPA3 MCM4 ID3 NQO2 ZSCAN18 SLC44A4 XPO7 VANGL1
SLC27A2 TOR3A GBA3 FABP1 HSDL2 NDN NCAPG2 CLC GTSE1 SRSF3 LMNB1 TNFSF13B TUBB4B SIVA1 NRN1 ANP32E MTHFD1 RAB11FIP1 SDHAF3 ARHGEF10 EIF5A THBS1 PLPBP GALNT6 SRSF6
GMDS SERPINB9 OIP5 C7 NR2F1 MKI67 CEACAM5 HPF1 L1TD1 NEIL3 CLCA1 CENPF CKS2 TPX2 NEBL AKR7A3 FAM171A1 HMMR PBLD C2CD5 MRPL23 HSPA2 SPINT2 ADORA2B PXMP2
BRD3 MFHAS1 TNS3 PRDX3 THY1 NFE2L2 RBBP8 SFPQ ADH1C MRPS27 MYBL2 METRN HPGD NANOG SUCLG2 TSPAN4 CA2 NPR3 ASRGL1 PTTG1 RRM1 COL10A1 SIGIRR CCDC85B FSTL1
HEPH SRC AUTS2 DHCR24 HNRNPD BRCA1 PIN1 HMGB2 LSM4 TADA2A CSF2RB SLC16A1 ASF1B BUB3 CRIP2 HTRA1 HMGN2 UBE2C TRMT5 AEBP1 COLEC11 CCN2 ARL6IP1 POU2AF1 TIPRL
SUMO3 DSCC1 CHFR TTC19 TMEM38B COX16 BBOX1 BARD1 H1-10 POLE3 PNMA2 NUDT21 RBM3 TMEM160 KIF14 DHRS11 LSM2 PLGRKT FST RFC3 PRKDC SH2B2 TMEM63A NSL1 AMD1
MBOAT2 MUC2 LBR UROS RPS6KA1 MCM2 DTYMK HPRT1 PRPF4 POLR2L DEGS1 HAL PSIP1 MLF1 H2AX FXN SPCS3 NEK2 GSPT2 H2AZ2 HDHD3 JADE2 DNMT3B CDT1 NUP37
CYB561 F2R MARCKS DKK3 DDHD2 MARCKSL1 WDR76 ECI2 KAZN IMPA2 HNRNPAB MLPH LTBP1 GDF3 NVL GTF2H3 FBXW2 YKT6 HSD17B8 KLHL9 EEF1D AKR7A2 MMD SLC25A11 SELENOW

Decreased expression (249):
MAGEA3, TENT5A, ATF3, HSPA1A, GADD45A, GBP2, CXCL8, SPINK1, HMOX1, EGR1, KYNU, CYP4B1, EGFL6, PRAME, ROBO1, DKK1, S100A11, SERPINB2, CD55, GNAS, CHAC1, ASS1, DDIT3, ASNS, CFB,
RGS5, AKR1C2, CCL20, POSTN, SLC38A1, TIMP1, ACSL1, MAGEA12, GPNMB, KRT17, KRT18, TRIB3, DHRS2, NIBAN1, PMAIP1, STC1, FGG, H2BC12, COL15A1, GPC3, LAMB3, HSPB8, CXCL2, STX4, TCTA,
RNF128, NUPR1, CTSL, WDR45, ORM1, ADAMTS1, GULP1, ZEB2, IL6, MIR22HG, CPE, SNCG, DDR2, TM4SF1, GABRE, NIT1, IRS2, TES, TIPARP, PDE10A, EGR2, PICALM, BTG1, SLC19A2, GAB2,
LYST, PCDH17, AKAP12, ADGRG2, ARG2, CDKN1A, IL1RN, MECOM, MMP2, CTSA, S100P, VLDLR, MAGEA1, TWIST1, PELO, TSC22D1, NR4A2, CD99, TPD52L1, TGFBI, FGA, GAD1, FRY, IGF2R, CCL4,
PDZD2, MAP1LC3B, CXCL10, PSCA, CCL2, APOLD1, AKR1C1, HLA-DPA1, GNG11, H2BC5, LMO2, PEG10, F13A1, RAB7A, SASH1, GRIA2, ASAP2, TMEM43, SGK1, DUSP2, ANKRD10, STAM, RNF6, G0S2, SSX1,
MFSD1, SH3BGRL3, JUNB, DSG2, ALAS1, LEF1, SERPINA1, NPC1, MCTP1, STC2, PIEZO2, PFKP, KANK1, FOSB, OFD1, NEAT1, P4HA2, HOPX, MET, TAX1BP1, DOCK9, TGFBR3, EPS8, FOSL2, TNFAIP3,
RAP1GAP, INPP4B, INPP1, RHOBTB3, LGALS8, ITGA5, FN1, RPS6KA3, SNAP25, SPP1, MB, NEU1, RGS16, H2BC9, IFI44, H1-2, ATP2B1, ATP6V1C1, DYNLRB1, FNDC3A, GAREM1, TNFRSF10B, PFDN2, AIM2, CYP1B1,
FMOD, SNX10, IGF2BP3, MAP4K4, CLDN1, GPATCH8, CHI3L1, PPP1R15A, PFDN4, TP63, KHNYN, MYC, LY96, ITCH, ZFP36, TMBIM1, GTPBP2, MGLL, MS4A6A, PLXDC1, COLGALT2, ORMDL2, RAB9A, RETREG2, SERTAD2,
NRCAM, C3, STAT6, SERPINF1, YRDC, ARHGEF3, PAK1, CDIPT, PPP1R3C, MGP, INHBE, PDGFC, SLPI, KCNK1, DYNLL1, TNFRSF21, C4BPB, CD63, FAM110B, CAV2, SLC7A11, CCDC86, HSPA6, TLR2, KLF5,
TXNRD1, TGFA, RTN1, ACSL3, ANXA3, EMP1, UFC1, RALBP1, HTATIP2, JAK1, TAC1, TNFSF4, OS9, PERP, FZD2, KRT7, CITED2, NAV3, WLS, MAN1A1, EHD3, MVP, SPRY1, BCL6

Gene list: NLRP6
Link: https://ncbi.nlm.nih.gov/gene/171389
